# MTMR1

Organism: Homo sapiens
Source: CM4AI KOLF21J CRISPRi Gene Perturbation Atlas, Harmonizome

Up-regulated genes (271):
ABHD15 ACKR2 ACRBP ACSBG2 ACSM1 ACY3 ADNP ADRA1B AGPAT3 AHSG AKR1C2 ANGPTL5 ANKRD34A ANXA2R ANXA3 APEX2 APH1B APOL1 ARG1 ARHGDIB ARL8A ARL9 ASAH2 ATP5MGL BARX1
BATF2 BCO2 BMP2 BNIP3L BTBD19 C13orf46 C17orf114 CARNS1 CATSPERD CCDC63 CCL27 CCN6 CD70 CD79A CDC20B CEBPE CELSR3 CER1 CFAP276 CFAP299 CFAP58 CFAP61 CFAP97D2 CHAD CHODL
CIMIP5 CLDN22 CLTRN CNGB3 CNR1 CNTN5 CNTNAP1 CNTRL CPEB4 CPNE5 CREB1 CRYGN CRYGS CSF1R CSNK2A3 CTSO CXCR5 CYBB CYP2F1 DCUN1D2 DEUP1 DLX4 DNAJC28 DOC2A DPEP1
DPPA2 DTWD2 EBI3 EFCAB3 ETV7 FBXL17 FCAR FERMT3 FGF23 FLI1 FMO3 GABRA1 GABRA2 GABRR3 GALNT15 GARIN4 GATA4 GDA GJA3 GLP2R GLRA3 GOLGA6C GOLGA8H GOLGA8J GPBAR1
GPR34 GPR6 GPR68 GSTM2 GTF2A1L GUCA1C GYS2 H3C10 HAPLN2 HDAC10 HELT HEPACAM HMGCR HMGCS2 HNF1B HSD17B8 IER5L IGFL3 INHA INHBC IRF8 KCNJ1 KLHL41 KLK5 LANCL3
LCN10 LDLRAD3 LHX2 LIN37 LIPJ LIPK LMOD2 LMX1B LRP2BP LRRC56 LRRC63 LYL1 LYSMD2 LZTS1 MBD5 MBTPS2 MEP1B MET MGAT5 MIXL1 MMP25 MORN5 MSANTD1 MTX2 MUCL3
MYMK MYO18B MYO1A MYO7A MYOF NCCRP1 NCMAP NELFE NKPD1 NLRC5 NOD2 NPAS4 NPIPB8 NPL NPR3 NPY5R NWD2 OAZ3 OCSTAMP OR2A14 OR2AT4 OR2J3 OR9H1 OXT P2RY13
PABPC1L2B PARP15 PARP3 PASD1 PAX7 PBOV1 PDE6C PENK PIH1D2 PKD2L1 PLCD4 PLGLB2 PON3 POU3F2 PPM1E PRH2 PRKAG1 PROX1 PRTN3 PTK6 RASA4 RASL10A RBP4 REN RFPL3
RFX2 RHAG RHOJ RIN1 RUFY4 S100A2 SAA2 SCNN1D SERPINB7 SERPINC1 SIGLEC9 SIN3A SIX6 SLC11A1 SLC2A2 SLC30A4 SLC35E4 SLC35G5 SLC9C2 SMIM38 SMIM5 SP100 SPCS1 SPDYE17 SPON2
SPRR2F ST7L STIMATE STRN3 SYTL4 TACR2 TAS2R19 TBX20 TBX3 TCIM TEDC1 TEX13B TEX53 THPO TIGIT TLE7 TMC8 TMEM100 TMEM132E TMEM82 TMOD4 TNIP2 TPSB2 TPSG1 TRADD
TRIM7 TSPAN1 UFM1 UPK1A USP26 UTF1 VSTM2A WNT8B XIRP2 ZAN ZBTB16 ZEB2 ZFP36 ZHX1 ZNF319 ZNF324B ZNF492 ZNF541 ZNF593OS ZNF768 ZNF99
